# CPC009 HCC515 6H-BRD-K55722623-10.0

Organism: Homo sapiens
Source: Enrichr library LINCS L1000 Chem Pert
Set type: genes differentially expressed after treatment with a drug or compound
Resource: https://clue.io/

Up-regulated or higher (66):
ABCA1, ACTL6B, ADRA1A, AKAP8L, ALDH18A1, ALDOB, AMZ2, AOX1, AP3S2, APEH, ARL4C, ARL6IP1, BBX, BSPRY, CCR2, CCR3, CDHR1, CENPC, CEP76, CEP97, CGGBP1, CHM, CRBN, CRY2, CSF3R,
CTRB2, CYLD, DICER1, DMAC2, DMWD, DSC2, DTL, EML3, ERAP1, ERLIN1, EXT1, GAR1, HADHA, HEBP1, HLTF, HSP90B1, HSPH1, IGFBP1, IGHM, KLHL21, LYRM1, MAP2K2, MEIS3P1, MMP1, MTMR7,
NBR1, NCR3, NOP16, NREP, PHGDH, PMAIP1, POLD4, PTK2B, RITA1, RRP1B, SMC1A, SYNGR3, TMEM258, UTP25, VIPAS39, ZNF586

Down-regulated or lower (39):
ADCK2 AGPAT1 APMAP ARHGAP33 ASAP2 ASPH ATP2B3 AURKA CALM1 CBFA2T2 CDC14B CDC42BPA CFLAR CIZ1 COCH COL19A1 COMT COPS7B DAXX DGCR6L DPYSL4 DTX2 EIF2B3 ENPP1 GMDS
HBB HLA-DRA HTR2C HTR3A IFNAR1 MGRN1 NPAS1 NRF1 POU3F2 PPP1CA RAB3GAP2 SPAG7 TMEM230 XBP1
